Gene list: BAY-11-7082
Species: Homo sapiens
Database: Enrichr library LINCS L1000 Chem Pert Consensus Sigs
Set type: genes differentially expressed after treatment with a drug or compound
Resource: https://maayanlab.cloud/sigcom-lincs/#/Download

Up-regulated or higher (243):
ADI1, DENND1B, CYP4B1, LHFPL2, HSPH1, TXNL4B, IDO1, EMP2, NRCAM, DIPK1A, LAMP3, C1QB, HOXD1, BAG3, HMGA1, DKK1, PRDX1, FOS, RAB21, GALNT6, TPBG, DNAJC2, KRT19, DNAJB1, AQP3,
TUBA4A, GPX2, SERPINH1, SEL1L3, SRGN, SCGB2A1, DNAJB4, GMFG, G6PD, ARPC1B, A2M, PSCA, CRABP1, TDP2, GRWD1, PAPSS2, ARC, RPS6KB1, PTP4A1, TGFBI, PHLDA2, ANXA1, PDIA3, BLNK, VAMP8,
PITX1, RGS10, MAPK1IP1L, NQO1, NT5C2, SYK, EGR1, CYP4F3, MAP4K4, GATA2, AKR1C2, WNT5A, NPL, CBR1, PRR13, CSRP1, FOSL1, DEFB1, MMP3, MEIS2, HSPA5, JMJD6, RABEPK, MRPL13, CEACAM5,
CPT1A, TYROBP, ODC1, HSPA2, AVPI1, KRT6A, CD52, CBFB, ACP5, EIF4G1, HSP90AB1, MUC16, TUBD1, HPRT1, NME4, IL10RA, FOSB, PPP1R15A, ATF3, C1QA, HSPA1A, KEAP1, PIR, SQSTM1, ABCC4,
ITGB1BP1, MDK, SERPINE2, ALDH3A1, RUNX3, MDFIC, APOC1, HSPA4, HSPA9, CACYBP, LXN, CDC25A, PPP1R3C, ARNT2, ASNS, HERPUD1, ABCC3, DUSP2, DUSP1, HTATIP2, KLF5, RGS2, NUP50, ITM2C, GSR,
GLA, ALAS1, KDM2A, PPIF, ALOX5AP, CD40, PTGER2, AP1G1, CDKN1A, CCL5, HSPB1, CIAPIN1, TRIM29, TFPI2, PGD, GSTO1, FZD10, MRPL18, PLEK, LMO4, RGS1, TXNRD1, FGG, TRIP6, ZYX,
EIF5A, LYPD1, GCLM, FCER1G, ID3, PLA2G2A, DUSP5, HSPD1, ADIRF, HSPA8, ABCG2, TENT5A, SLPI, TNFRSF1A, NMRK1, HSPA6, GPM6B, DOK5, ME1, SOWAHC, RGCC, IRF8, NXF1, MEST, CHI3L1,
SLC7A11, LPAR1, SFN, TCIM, JCHAIN, PLIN2, UGDH, CP, HMOX1, ATP6V1C1, HSPE1, CKS2, AKR1C1, GNAS, CLDN10, TFR2, TGM2, TALDO1, RNASE6, KCNJ2, TFAP2C, ORM1, DNAJA1, SHC1, HBB,
GLRX2, UCHL1, CRISP3, GATAD2A, LYPD3, SPRR3, SAT1, CD44, MT1F, MSLN, PTDSS1, BASP1, SH3BGRL3, CD38, TBX3, ID1, HBD, SQOR, CTSD, ADM, SLC48A1, HAPLN1, FKBP11, MGLL, PLBD1,
MT1M, S100P, FTH1, PTX3, CEACAM1, CEACAM6, FOXF2, CBR3, SPATS2, IL13RA2, DLK1, FOXD1, ADA2, FGF2, TXN, AKR1B10, S100A11, MMP1

Down-regulated or lower (249):
ACADM, ACKR3, ACSL1, ADA, ADD3, ADH1B, ADO, AGRN, AKAP12, AKR7A2, AKR7A3, ALDH1A1, ALDH2, AMIGO2, ANK2, AP1G2, APOD, APOLD1, AREG, ARHGAP29, ARHGDIB, ARPP19, ASPN, ATP6V0E2, BECN1,
BHLHE40, BNIP3L, BTBD3, C1QTNF3, CA9, CADPS2, CALB1, CAPN3, CAV1, CBR4, CCL20, CCNG2, CCNL2, CCP110, CD36, CD46, CDK19, CDKN1B, CDKN1C, CENPE, CFD, CHN2, CHRDL1, CILP, CKB,
CLDND1, COG2, COL11A1, COL4A5, COMP, CPVL, CRIP1, CRY1, CST3, CST4, CXCL14, CYFIP2, DAAM1, DCLK1, DCN, DCPH1, DGLUCY, DHCR24, DHX40, DIP2C, DMAC2L, DMXL2, DPP8, DPYSL2, DUT,
EFHC1, EFHD1, EFNB2, EFR3A, ELOVL5, ENO2, ENOSF1, ENPP2, ERBB3, ERBB4, F13A1, FAAH, FABP7, FAM3C, FBLN2, FILIP1L, FUT9, GALNT11, GALNT7, GAS1, GAS7, GATA6, GDE1, GOLGA8A, GPATCH8,
GPC4, GRIA2, GSTM3, GSTT1, HIP1R, HMGB3, HMGN3, HNRNPH2, ICAM1, IFI27, IFITM3, IGFBP2, IL1A, IL32, ITGAV, ITM2A, JAG1, KCTD3, KIF1B, LAMB2, LANCL1, LGALS3BP, LGR5, LRIG1, LRRC17,
LUC7L3, LUM, MAGEA12, MAGEA3, MAGEA6, MAGED1, MAP3K8, METRN, METTL17, MFAP5, MGP, MLXIP, MOAP1, MRTFB, MSL1, MSRB2, MST1, MTA1, MTCL1, MXRA5, MYB, MYO5C, MYO6, MYRF, NAT1,
NDN, NDUFA5, NEDD9, NFIL3, NFKBIA, NIPSNAP2, NNT, NPDC1, NPIPB3, NPY, NPY1R, NRN1, NUSAP1, OXCT1, PAN2, PAXIP1, PCCA, PCMTD2, PDGFD, PDP1, PDZK1, PGM1, PHYH, PIN1, PLIN1,
PLN, PLSCR4, PNMA2, PSMB8, PTGER3, PXDN, RCAN1, RCAN2, RETSAT, REV3L, RHOA, RNASE1, RNPS1, RP2, RUFY3, SAP30, SCAND1, SELENOP, SEMA3B, SFRP4, SGCB, SIAH2, SLC12A2, SLC19A2, SLC25A24,
SLC25A36, SLC25A4, SLC39A6, SNRK, SNRNP200, SNX1, SORT1, SOX4, SPATA7, SPON2, SPSB3, SRPX, STUB1, SUB1, SULT1C2, SUN1, TACC1, TAF1D, TCEA2, TCF12, TCN1, TFF1, TFF3, TIMM9, TKTL1,
TLR4, TMEM135, TMX4, TNFSF10, TNIP1, TNS3, TOP2B, TPPP3, TRIM2, TSC22D3, TSPAN4, TSPYL4, TUBA1A, TXNIP, UCKL1, VPS13C, VSNL1, VTCN1, WASF1, WDFY3, WDR13, ZBTB16, ZBTB18, ZDHHC11
